Screen: Cell-essential genes in 143B
Species: Homo sapiens
Database: BioGRID ORCS
Description: Genes with a Bayes Factor (BF) above the threshold of 3.2 at an FDR of 5% (FDR < 0.05) were identified as fitness genes (hits) for this cell line in this CRISPR screen.
Cells: 143B (Glioblastoma Cell Line)
Setup: Timecourse, 18 Days
Phenotype: cell proliferation
Library: TKO (Toronto Knockout) v1 (CRISPRn, knockout, Cas9)
Format: Pool, negative selection
Genes scored: 17215
Analysis: BAGEL
Hit criterion: Score.1 (Bayes Factor) > 3.2
Study: Hart T (2015), PMID 26627737

Hits (2197):
COPA KPNB1 INTS9 IMP4 XPO1 IMP3 XRN2 ARCN1 PRPF6 CCNA2 POLR2A NOP56 IARS1 CIAO2B TOP1 KIF11 RBM25 POLR3A WDR43 CUL3 YARS1 CCT2 SF3B1 NLE1 EEF2
MCM3 TICRR RRM1 CCT7 PSMG3 VARS1 UTP6 RMP64 PSMA5 FASN MED11 EFTUD2 PRPF19 COPB1 VPS28 RACK1 SSU72 SRSF1 NAT10 UPF1 CHMP2A UTP4 LSM7 ATP5F1D TPX2
TSR1 RUVBL1 DDX21 SF3B3 NOP16 KIF23 POLR1A DHX15 POLR1C DONSON DHX37 PSMB1 CDC16 AURKB PSMA1 UTP25 NFS1 RTF1 HAPSTR1 SNW1 RCC1 DDB1 CTDP1 RPL12 PSMD3
TARS2 U2AF2 RPA1 HGS RPS19BP1 SMC2 VCP CHD4 ZNF407 TXNL4A CLTC PDCD11 WDR3 POP5 MRPL13 CENPA COPB2 RRS1 MED9 SUPT6H EXOSC8 GNL2 FARSB RPP40 CDK6
USP39 SPDL1 LAS1L THOC2 TRRAP PSMC2 MIS18BP1 BCL2L1 NOL10 RPS5 CENPE TBCD NOL6 LRR1 PSMB4 ATP6V1A ATP2A2 USPL1 ANAPC4 PSMD14 DDX46 MYC UPF2 KAT8 CSTF1
SACM1L SAE1 POLE2 MED12 PSMD8 NCAPG2 NSF DDX18 SMG7 UBA1 SARS1 MAK16 DDX52 PSMA7 TRIM28 USP36 TINF2 CCT4 VHL NUP205 GINS3 POLR2B WEE1 NVL COPS3
RIOK2 PSMD11 CDC5L RCL1 TONSL SKA3 RMP24 CPSF2 RPL18 ATP5F1B AFG2A MRPS24 RPN1 SYS1 LUC7L3 SFPQ CENPM CDK9 NUCLEOLIN MUS81 POLR2L CENPW KANSL2 CINP WDR74
ELP5 SKIC8 CEBPZ KIF18A MDM2 DCAF1 WDR33 HAUS5 PSMG1 DDOST HJURP CNOT2 ICE2 HCFC1 PSMC3 NAPA FARSA OXA1L PWP2 CCT3 TERF2 ALG2 RRP9 PRPF8 EXOSC4
SPC24 PCID2 BUD31 TRIM37 ISCU ZNF598 COPS6 CUL1 MED26 TTC27 NSL1 SRSF7 GTPBP4 SRBD1 SSBP4 SF3B2 CCNB1 ICE1 DDX23 NGLY1 GPKOW DIMT1 FTSJ3 MYBL2 ISG20L2
KNL1 NAE1 ANAPC5 CSTF3 DLX1 SCFD1 INCENP PTCD3 MCM3AP CDK2 TSG101 NELFB RNF19A LIAS DDX41 HINFP SRP54 NRF1 NOPCHAP1 FEN1 WDR70 CHERP DBR1 ACSL3 POLR2C
POLR3K EIF4A3 CPSF6 YARS2 HDAC3 KLF16 PRPF4 BAZ1B ECT2 ILK OGT MRPS14 POLR2E METAP1 OSGEP PCNA HYOU1 TWNK EIF3B IPO4 PES1 ALG11 NSMCE3 NXT1 UTP23
CCND1 ZBTB35 RNGTT NBAS PSMC5 WDR75 ELP4 CCNK COPZ1 THOC5 VRK1 CPSF4 UTP14A LONP1 NPLOC4 EIF3I POLA1 PMPCB AFG3L2 HSD17B12 RPP38 RUVBL2 RINT1 SNIP1 EIF2S1
PAXIP1 ELL PTPA CDC123 NOP2 RBBP6 UTP20 PPIL4 ZC3H8 RABGGTB DNAAF10 ACTR10 SPOUT1 COX10 ACTL6A ELN RTF2 RBM48 SOX9 DSN1 NUP133 TTF1 NDUFS2 NAA25 PRMT5
TOP2A CNOT3 SCAP ALG14 ANAPC2 PLRG1 PRMT1 SKA1 POLR1H BRAT1 DYNLRB1 DLX2 INTS4 SRSF2 NOP14 PFDN2 NCAPH2 SLU7 INTS10 PLK1 SS18L2 SART3 UTP11 LAMTOR2 UBA2
RAE1 PRPF38B DDX56 DROSHA DNTTIP2 MASTL NDC80 NSMCE4A DPAGT1 MRPL39 ROMO1 PHF12 POLA2 RFC1 HNRNPU ARFRP1 SLC7A6OS NOL9 DNM1L COX5B EMSY CIAO3 CENATAC SF1 DIS3
EIF2B5 TLN1 GUK1 TRAPPC1 WNK1 NR2F2 PNN FBXW11 ZNF574 SMC4 FAM50A GTF3C1 MRPL46 CHEK1 EIF3A NDUFAF3 LMTK1 ARIH1 TUBGCP3 RCC1L CWC22 ATP5F1A BRAP NOL8 POLR1B
NAA15 SHOC2 NDUFB10 PAK1IP1 RPN2 SRRM1 ATP6V1C1 NCBP1 CIAO1 SNRNP200 IPO11 PKMYT1 EIF3M DDX6 IPO7 NARS1 FBL BYSL RANGAP1 EIF4A1 HUWE1 NDUFAF5 TAF1B PHB2 KRI1
BRIP1 PPP1R12A DAD1 SF3B5 RFC4 CDK4 GARS1 WDR83 GSPT1 NDUFA11 CHMP4B RPL31 CHMP6 EXOSC6 RAD51C TBCC MRPL37 POLR2D RPS2 RHPN1 TCP1 CPOX PABPN1 NOC4L PSMB7
WSB2 BLM UTP18 PDRG1 SF3A2 CUL2 NAPG ECD SNAPC2 ELP6 EAF1 IWS1 TLCD1 POLR1E HAUS7 MCM6 EFL1 BRIX1 HSCB HEATR1 ARL2 PDCD7 MRPL43 CHCHD1 TRMT112
POP1 ILF2 ZZZ3 RACGAP1 GINS2 GRPEL1 TIMM22 CTR9 ALG1 DCLRE1B NDUFAB1 SMC5 SPMIP4 LARS1 CHP1 PRDM16 YJU2 TPR UBTF MDH2 SMC1A EIF6 MFAP1 COA7 MED17
SOD2 ZNF789 MARK2 MED22 CFDP1 WDHD1 HSPA14 FANCI TSPAN10 UROS TIMM44 PMPCA DHX36 MARS2 QARS1 CPSF3 MED6 TIMM50 MYBBP1A TOPBP1 PPAN MRPS11 MPHOSPH10 TACC3 KMT5B
MED20 ITGB1 SQLE CEP57 KANSL1 CAB39 PSMB2 HTATSF1 EXOSC3 MED1 BUB3 FDFT1 IPO9 MCM7 ZNF830 RFC2 EME1 PCF11 TUBG1 YY1 AASDHPPT BUD23 MRPL20 PSMD1 VPS45
POLR2I DDI2 POLR2G MMS22L TNPO3 TUBD1 ORC6 FBXW7 TUBGCP6 WDR77 LTO1 USO1 EIF2B2 GTF2B POLR2H NKAP CENPK WARS1 RPL27A POLR1G USP7 ELP2 TRAPPC11 RPS21 NDUFS1
MED30 BRD8 PSMD13 NAA10 HNRNPH1 STAG1 EPRS1 CDC20 CLASRP STK35 DHPS DDX1 PDS5B PTPN23 RNF113A RPL8 MCM4 MRPS35 RPL13 KANSL3 AIRIM FIP1L1 SDAD1 SBNO1 NUDT21
HEATR6 POLR3C CENPI BRF2 RAD51D NDOR1 MRPL21 GINS4 DMAP1 NEDD1 ZYX NDUFA10 CLASP1 MDN1 RRM2 EIF2B1 PREB SLC35B1 WDR73 ZMIZ1 RPF1 GEMIN5 MMS19 DTL DHX33
NUP88 MRPL57 DGCR8 MRPS5 ELAC2 NOP9 FSAF1 MCM5 CDCA8 RFC3 DNAJA3 OIP5 UQCRC1 AQR DPH2 TARS1 MTA2 RSL1D1 HAUS4 TIMM10 MAD2L1BP GPN3 CTU2 JUND SEPSECS
PRC1 ABHD11 CCT6A CDCA5 HNRNPA2B1 MATR3 SEC61A1 DNAJC9 TAF1A USP37 NUP85 CS LSS TRAIP MED14 ABCF1 TRMT5 SNRPD3 VPS25 SLC35A1 RFC5 NUBPL CSNK1A1 LSM11 MEPCE
PPWD1 BIRC5 HSPA9 TAF6 COPS5 PSMB3 SMNDC1 BLTP2 TIMMDC1 THOC1 USP8 SOD1 DHX8 PELO GALK1 OXLD1 NDUFA2 MRPL4 YEATS4 MRGBP COPRS NHLRC2 COX4I1 NUBP1 TUBGCP2
HM13 TEDC1 LIN7C SPRTN DDX27 ODR4 TIPRL SEC13 MRTO4 EIF4E NAA20 CLP1 MRPL12 TXNDC17 RPRD1B DDX42 PRKAR1A DPM3 IGBP1 SURF6 RPP14 EIF4ENIF1 E2F3 PUM3 GPN1
PPP1R10 MRPL22 MFN2 CDT1 NUP160 DDX47 PPP1CA SPCS3 FKBP6 MED16 ZNF524 NUP98 OTUD5 TYW2 SMG1 DDX39B QRSL1 TSR2 MED4 CCNH HARS2 MRPL45 PAFAH1B1 FANCC ILF3
BUB1B ERCC3 VPS33A CYB5R4 ZNHIT6 AARS2 TTC1 PRKRIP1 MED7 GPS1 SMG8 CDS2 YJU2B TTI2 GBF1 NDUFA6 XRN1 EIF5B TTI1 ZEB2 MRPL28 SEL1L POLR3H SGF29 PSTK
PNPT1 VCPIP1 SRP72 MRPL23 KCMF1 ALDOA NXF1 SON SKP2 GET1 USP5 CIP2A SCAND1 CPSF1 POC1B COMTD1 FANCA RRP1 UFL1 ATR CEP97 TRAPPC3 UBA3 SEPHS1 SF3A3
ATP5PB NCKAP1 MRPS9 TEFM CEP192 NDUFB9 TKT INTS8 ZPR1 RPAP2 ATP6V0C PRPF31 SEC62 CAP1 DSCC1 CENPF MED23 SOS1 AAMP EXOSC9 NCAPG SNRNP70 ANKRD36C SLC25A10 PRKRA
NMT1 TRMT6 NUMA1 VPS18 EIF1 STX18 DDX55 CDAN1 HUS1 TAF1 MARS1 HAUS3 RPUSD4 GRB2 EIF3K METAP2 PRPF39 FNTB RPS9 LIG1 TP53RK UPP1 LTV1 RRP12 UFSP1
UNC119 PI4KA DCTN2 CSE1L PRP4K POFUT4 COA5 CKAP5 ERAL1 TEX10 PPP2R1A LSG1 RAC1 GFER CENPP TFR2 GADD45GIP1 RPA2 NOLC1 MED29 ATP6V0B ZNF283 KDELR2 EXOSC7 IL3
ISCA2 TSFM TRIP6 DRAP1 MRPL38 MBTPS2 AATF SRRT PUF60 NSMCE2 NSUN5 SLC25A19 VPS13D UTP3 MCMBP POLR3F MED28 ACACA TRNAU1AP METTL16 NIP7 DPH1 ERCC4 XAB2 ARMC7
PPP6C RARS2 EXOSC2 DDIT4 PAXBP1 SNRPB NELFCD NUP214 TFB1M BRF1 ADHFE1 TIMELESS CHD1 SPC25 COX15 VMA12 MAD2L2 GRWD1 DDX24 NDUFS3 MED25 COQ3 ZCCHC9 TRAPPC5 GTF3C3
MRPL53 MRPL44 IARS2 PSMA2 RANBP2 NDUFB2 TAF6L RTEL1 DKC1 NUDC SCD RPLP2 RPS4X RPL7 PNO1 HSPA5 PSMA3 WDR82 RPS29 RPS13 RPF2 NSA2 PSMA4 KARS1 SNRNP25
SNRPF EEF1AKMT3 RALGAPA1 EBNA1BP2 RPS11 SSRP1 RNF168 ANP32E MRPS16 ITGA5 FAAP100 IRS2 SNU13 MRPL14 NCBP2 TSEN54 MCM10 RIOK1 CRNKL1 FECH ELP3 PCM1 NDUFB7 WBP1 MRPL51
ACTN4 MSI2 EXOSC10 ENO1 SNRNP35 AGAP2 MED8 HNRNPM IBA57 BRCA1 SNUPN GATAD2A TTLL6 CIB3 ZNF580 AREL1 MBTPS1 COPS4 EWSR1 TIMM29 TBL3 ANAPC13 VARS2 SPAG5 CENPN
CHAF1A ANKRD52 ALG13 SNAPC4 HNRNPK RPL19 MRPS2 SMG5 MRPS28 COQ5 USH1G POLR1F ELMOD3 CDC25B SLIRP-OT1 RPP21 ELL3 DNAJC21 RPL9 RNF139 TMED10 SNRPD2 ERBB3 RPS18 RPL4
LIN52 IL31RA COA3 PPP4C CENPX RBM19 PPP1R15B TEN1 ZWILCH TOP3A POP7 MRPS15 CYB5B NELFA KNTC1 STX1A SYVN1 PHB1 ESPL1 FLT3LG GTF2A1 ERCC2 TIMM23 UQCRFS1 RBM14
SMG9 CFAP144 PPM1D LIN54 DCTN5 SPHK1 MRPL18 SNRPE CYBRD1 SECTM1 DDX20 INTS1 ERCC6L U2SURP USP42 FNBP4 RAD1 LIG4 SARS2 MED18 DNA2 RPP25L DHDDS MKI67 GTF2E2
PTPMT1 SNRNP48 PRPF3 SYMPK NDUFB8 HMBS UFSP2 LRIG1 BICD2 UBL5 LBH NAA50 NUP155 DPY19L4 HAUS8 ACHE POLR3B GNL3 RBM17 CCP110 SUPV3L1 SFSWAP PRDX2 NPM3 BORA
RBM28 MRPS7 PABIR1 ATMIN KDM5C NOP58 CTDSP2 SNX22 U2AF1 CFAP36 XPO5 RBM12 OPA1 DOLK FBLN7 CDC6 CSTB CTNNBL1 PSMC6 MRPL9 GPR20 SNAPC3 METTL25 TBX21 TMEM258
HASPIN ABRAXAS1 RPL10 AGO2 SRFBP1 AIFM1 NPAT THG1L SMG6 WAPL EIF4H PGK1 POLD2 TUFM PPP1R15A GLRX3 PPP1R18 RBMX RPL38 NDUFB5 MTREX GTF3C5 MCM2 GTF2H4 SALL1
WDR46 NUFIP1 DHX38 ACTR8 KDM4B NSRP1 SPTSSA PGRMC2 RPL23A LDB1 CEBPE PPIL2 TMEM229A RNPC3 QKI COPE SAMM50 POLG TTK BTAF1 SRSF11 SPTLC2 COG2 IER2 SLC30A9
PET117 GET4 TAF12 DOT1L VPS54 DLX6 PRELID3B PRORP KRT79 DDX59 SUGT1 CCS C8orf33 THAP12 PNPLA8 FANCF LRPPRC PPP3R1 NCAPD2 PCBP1 NOC3L POP4 MYH9 EIF2B3 POC5
DPYSL4 ERCC1 NPEPPS SEPTIN7 TMEM41B INTS3 CREB3L1 MRPL11 KIFBP RARS1 RAB34 PPP1CB TBCA SLC25A26 PTPN11 CNTROB OR7G3 HECTD1 MTRFR G6PD CATIP KIF2C MTO1 FLCN UFD1
PSMD12 BCCIP FLVCR2 GTF2E1 CHAF1B NAA38 RFWD3 FZD9 MROH6 MDK CTCF UBC PPRC1 PPP1R7 POR DTX4 DNAAF2 CUEDC1 RPLP1 PROB1 ARHGAP9 RRAGA CALR TNS2 BCDIN3D
EIF3G UFC1 SLC25A39 THOC7 LENG8 TANGO6 GGT7 POLD3 PPP1R21 MTBP RHBDD2 ANLN HMGCS1 KLHL36 RPS15A LYPD2 ING3 PRKAB2 ZEB1 TRIAP1 MRPS6 KIF5A RPL10A FARS2 NEMF
SLC16A5 POMC ABRA NDUFC2 NOP53 PIGV BMS1 CBLL1 TP53I11 DNAJC12 TAF13 ACTR1A ATF7 RPLP0 ABCB7 ZC3H10 SUDS3 KCTD10 MRPL49 INTS14 PSMD7 GIT2 ORC5 NR2F1 ZFC3H1
NUP107 IFRD2 ABCF2 ENPP7 GLRX5 ZSCAN25 CCT5 TAF5 THAP7 BMP2K C2orf72 CDCA3 TWIST2 ZRANB1 CDIN1 UVRAG NDUFB11 DHX9 MON2 YY1AP1 JAG1 CLDN3 CAMKV ELP1 TAF4
TAF2 DHX16 ZCWPW1 CD300C KRR1 PARD6B CNBP CARS2 VPS36 SRCAP FOXJ1 UROD CAPRIN1 CYC1 GET3 FITM2 THAP11 MKRN2OS C9orf78 NUP153 COQ8B TUBGCP4 POLE3 OGDH CDC45
NDUFS8 SEC16A ZNF394 SGPL1 OTOS DDX54 LYRM4 MAP3K12 SCOC PNKP KLHDC8A BCL7B AFG2B CLEC3B EIF3L TBP CENPQ HHIPL1 PSMD4 PPIF KAT14 G3BP1 NUDT1 TMEM179B ZNF217
GCN1 POLE4 B3GALT2 SH3RF2 SNX4 NOL12 ATXN7L3 NUF2 ATP5F1C MIPEP ATP6AP2 DYNC1H1 ZFAND2A PSME4 DARS1 KIN GXYLT1 GHDC BCAS2 TARBP2 SCO1 XYLT2 BOP1 HSPA8 RB1CC1
UBE2G2 DDX49 P4HA2 PMVK OTUD6B EPAS1 COQ4 YTHDC1 URB1 TOP2B GPR162 IFI35 SIX5 IFT22 MS4A7 CDC37 KLC3 FAM186B H4C1 UCHL5 NDUFA13 NOP10 PTK2 RPS6KB1 WARS2
ATRN TUT1 FSBP RAD9A VMP1 FAM76B NUP62 CCDC93 PIN1 PSMB5 SAMHD1 VPS29 DMRTC2 CARS1 SAC3D1 SGO1 SLC25A42 WDR18 SF3B4 MICALL2 ACTG1 TP53 TXNL4B MNT GATAD2B
GOSR2 MDS2 MAPK1 PPME1 GTF2A2 COQ2 ACBD4 MRPS18A XRCC3 DOLPP1 PTMS STN1 FOXD1 ANKRD53 PRPF40A KAT2A SLC17A7 NSMCE1 GRSF1 MTFR2 ZMAT5 QTGAL NDUFB6 FBXL13 GABRD
ADAT3 COMMD9 BCAR1 WASHC4 FANCL REDIC1 ROPN1L AGK SLC4A9 GTF3C2 MRPL34 SMARCA5 EIF4G1 MMP14 ADRM1 PYGL HELLS NDUFV1 SPDYC IPO13 ATP6V0E1 DNMT1 CD40LG DLG5 PRR13
FANCD2 MBLAC1 KLF5 MED27 WDR20 EIF2S3 SFT2D3 STK39 RGS6 CNIH2 METTL17 SLC25A45 USP1 C1orf56 MIMS1 ACTR3 ACTR6 ARL16 ANAPC10 B3GALT4 RAD21 TJP3 VCF1 NONO KPNA2
IGIP PDS5A VIRMA RPSA PFDN1 SNX32 TMEM165 NPHP1 BHLHA15 ARHGEF25 ENPEP MVK ZPBP FZR1 PSMG4 CELSR3 COP1 PSMC4 H2AX ACLY FLII CENPO ASCC3 DDN SRSF3
ZC3H3 CRY2 CREG2 CENPL ZNF143 IKBKG MYO18A HID1 MED10 TNFRSF1B ARPC4 EXOC1 CDC25A MRPS25 URB2 FOXA3 YKT6 SLC13A2 EXOSC1 NDUFA8 SUCLG1 HLCS TRMT1 TXNRD1 EXOC4
LRRC43 NGDN CRCP MRPS23 MYZAP HNRNPH3 MRPL33 JADE1 NHP2 TMED2 TIMP2 SART1 BKGD RPL11 RNF20 EPS15L1 UQCRB PGGT1B GMCL1 RABGGTA GDF15 TSEN2 GFM1 ARF3 HMGCR
SNF8 HARS1 CDH15 EIF3H ACO2 PGBD2 RSBN1L UBA5 ZNHIT2 PLPP7 IGFBP1 TERF2IP MYL6 GLUL NDUFAF6 YEATS2 LUC7L2 KCTD16 PPP2CA NCAPH ANKLE2 ORC2 MRPL40 RDH5 IER3
SMARCD1 EIF1AD TERF1 TRIM65 ZNF408 RAD51 MRPS18C PIERCE1 C3orf80 TOP1MT PAOX CBX4 TMEM120A AP5B1 SMC6 ORC3 NACC1 DUS4L ALYREF VPS39 AFTPH GFM2 RTN4IP1 PLEKHH1 RSPH6A
C19orf25 KEAP1 MMD TUBGCP5 RRP36 PSMD6 AGGF1 PGLS HOXC5 ZNF662 RBM43 NUP93 PMF1 PDE4DIP TBL2 DKK3 HES4 PARP2 SLC25A28 RANBP3 CDC73 CNOT9 BARD1 KLHL11 ZMYND10
OBSCN URI1 PSMB6 CNPY2 LRRC23 TPST1 LIPT1 OPN4 CDK12 AMBRA1 PAX4 SEH1L LPIN3 SPINT1 SOX11 NAF1 PDCD10 UXT DVL1 DERL1 TNPO1 GPSM2 TGOLN2 ATP6V1B2 SUPT5H
CMSS1 PRPF18 GK2 PDCD5 IFT70B ZFP41 MS4A4E MPZL1 NR2C2AP RABGEF1 IL1A INTS7 UBTD1 SLC6A14 ATG9A CCDC71L ATP6V1D ANKLE1 PLCG1 ATP5ME STK31 PTPRH SMIM29 PRKAG2 CAPZB
MKLN1 DPM2 LRWD1 CITED2 ANKRD2 ZBED3 PPFIBP1 GTF2I MRPL27 SIPA1 CHMP4A LIX1L ZNRD2 HSP90B1 SCAMP4 COMMD1 GMPPB FAM20C RRP15 AMZ1 AMZ2 USP48 MUTYH CYRIB RNF214
DRC2 RNMT XRCC2 FCHO2 TMEM150A COMMD10 ZBED2 HOXC6 WDR5 FKBPL CORO7 TTF2 MAPK14 BNIP1 SLBP TRAPPC13 YJEFN3 QRICH1 POLG2 MBOAT2 XRCC5 BCL2L2 GTPBP3 NUDT4 MRPL17
TRMT61A AKIRIN2 LINC02897 NDUFA5 ZNF281 MTERF1 CIPC SLC5A1 SACK1D COX19 CDC23 OR8I2 UNC45A HOXD8 BRK1 CT62 MRPS10 EIF2A SPMIP3 ZNF784 CYP3A43 YRDC PRR11 SLC6A12 NRBP1
YWHAG BAP1 TMEM243 ITGB1BP2 SUGP2 ING5 GPR22 PACS1 PGA5 ALG8 GAK RASSF1 UFM1 ZNF623 RBM33 SELENOH PPP2R2A TRUB2 UBR4 ZNF263 POLRMT LRP10 KCTD5 ATRX ANKRD49
NOM1 SLIRP TMEM174 SCYL2 ZSWIM8 USE1 HEMK2 SLC39A1 HJV UTP15 MEIS2 PFDN6 UBE2T RPL3 GNB3 ANAPC11 CASP16P SLC38A6 GNAI2 VWF FHIT NAA80 ATL2 ACTB MRPS34
CRIPT MRPS26 PGAM2 SPACDR ACOX1 KLHL42 ESS2 RTTN TCOF1 RBM34 USP32 SLC22A17 ATRIP RPAIN ADAM23 FZD6 RETREG3 SWI5 PRND H3C12 NPB RPL36A TIMM13 RPTOR PLAC9
THAP10 PEX16 SLC6A13 CXADR ITGB1BP1 MGAT5B CISD3 RPUSD3 SLC6A5 CENPC OR1L8 COX6B1 RNF126 MEF2C CCDC110 ESF1 PLEKHJ1 SLC31A2 BRCA2 RPL22L1 B4GALT4 CD63 BCL2L11 ANAPC15 IMMT
TAF1C PSRC1 GNS NKAPD1 APEX2 BEST3 NRP1 CDC50B IGFBP3 BAIAP2 SCIMP AUP1 COA8 FRMPD1 GIMAP8 WRAP53 SKA2 GALNT5 GGH TOGARAM1 TBL1XR1 TOX4 XKR8 RAB19 GTPBP8
SRI FASTKD4 CABP7 MAIP1 SUGCT MROH8 ARIH2OS VPS53 SEM1 MED19 SH3PXD2B DCPS SNCB SPR ATP6V1E1 C1QBP RNF166 LARS2 BCL7A PPDPFL UQCRQ HCN3 CPED1 ASIP CCDC179
ZNF660 SH2B2 GIMAP5 ZMYND8 OR9K2 ZBTB7A HSD17B10 MRPS27 GON4L PARN OR10D3 CRYBA2 PSMD2 ZNF112 HCFC1R1 SRPK2 SLC11A1 CCL18 AHR PHAX GLI4 RPAP1 ARL3 ARF1 DCAF13
WDTC1 KBTBD2 CEP95 SLC2A13 GGPS1 LRRC17 FILIP1L TOMM40 FOXRED1 DARS2 SGTA CACNB3 SMAD4 AVEN ZBTB11 SMIM7 ABCA8 CC2D1B SDR39U1 IRF2BP2 ASTL COG8 PIGB CREB3 CHAMP1
FGFBP3 ZBTB17 KCTD11 CXXC5 USHBP1 TMEM17 VEZF1 IL25 CUTC PLEKHD1 TSLIG2 ORC4 THAP1 RND1 PEX1 TEX19 MROH2A SNX2 MIGA2 ANKRD13B CCL26 PIDD1 ENDOU ARHGEF40 MALSU1
GSDMD SERHL2 VXN SOX2 ENOPH1 KLHL7 TMEM44 RPP30 BCL2L2-PABPN1 PDE4C MFN1 CCDC184 FBXO43 GABARAP ATP13A1 MGARP PRSS33 SPMAP2L SLC52A3 RBM20 ELOA CUL5 ANKRD63 LMO4 PILRA
RFT1 CDC42BPG PRKCI AKIRIN1 PTP4A3 NEK2 CLMP ATL3 MRPL41 DLD KLRG2 MAP3K6 CD164 CPAP DDX50 DDX51 TMEM184A ATG13 WDR11 CLDN15 DMAC2 FCF1 SHARPIN CD69 OXSM
ATF1 MRM1 RNF5 CHL1 ZNF100 CPNE6 LIMS2 ZBBX TTLL8 SLC51B COA4 GLE1 TRPS1 TSPAN12 DCTN3 CADM4 HSP90AA1 DCP2 ANKRD11 KCTD2 CREB1 CEP152 CNN2 DNAJA1 SMIM17
TIPARP LYPLA1 LAMTOR4 METTL3 KLHL6 YBEY IFRD1 AQP5 HEBP1 CRH LENG1 KTI12 MRPS18B EDAR MRPS31 LACRT ZNF419 KRTCAP2 WDR55 CLDN4 ACOT2 OAZ1 SURF1 GPATCH1 USF2
URGCP HOXD11 IFITM2 NOL7 ZNF692 PRKAG1 MRC2 PURB BST2 TLE2 PDCD6IP TMEM52 NDUFS7 ZC3HAV1 LCE3C SLC27A5 SHQ1 C20orf144 KCNH3 MRPL19 SHF DPM1 TEX22 ASXL2 GEMIN2
OR4D2 RPL29 CHCHD2 SCO2 JUNB SPMAP1 DAZAP1 RBFA MICOS13 PNPLA1 CPN1 TSGA10 ABHD10 SDK2 RBP5 POLR3D FRYL MCFD2 ATP9A ZNF300 ZNHIT3 CYP26B1 RNF8 ZMAT2 UST
LCE6A REX1BD TLDC2 IL31 PIGS TBXA2R ERGIC3 PPP5D1P RCC2 CPEB3 GRM8 SRP68 COG1 GAREM2 BIRC3 CYP21A2 MRPL15 CYP4Z1 GPBP1L1 GPR137 ADCY4 PAN2
